# AC-24-NX95_0.1uM

Organism: Homo sapiens
Source: Harmonizome dataset NIBR DRUG-seq U2OS MoA Box Gene Expression Profiles
Set type: drug perturbation
Association: gene-drug perturbation associations by differential expression of gene following drug perturbation
Measurement: gene expression by RNA-seq

Dose=0.1uM, (S)-blebbistatin, MYH9 gene inhibitor;MYH10 gene inhibitor targeting MYH9, MYH10 (Novartis, 5287792)

Increased expression (2):
TIMM8B PXDNL

Decreased expression (1):
FLRT2

Link: https://pubchem.ncbi.nlm.nih.gov/compound/5287792
